TFIP11
Homo sapiens, Harmonizome dataset CM4AI KOLF21J CRISPRi Gene Perturbation Atlas

tuftelin interacting protein 11. TFIP11 is a nuclear speckle-localized protein that may play a role in spliceosome disassembly in Cajal bodies (Stanek et al., 2008 [PubMed 18367544]).[supplied by OMIM, Apr 2009] (NCBI Entrez Gene Database, 24144)

Set type: gene perturbation
Association: gene-gene perturbation associations by differential expression of gene A following perturbation of gene B
Measurement: gene expression by RNA-seq

Increased expression (294):
NOX3, SULT1C4, P2RX2, EMILIN3, SYT15, ARHGAP30, LDHAL6A, SLA2, EFNA1, ST8SIA4, PCDH9, PCDHGA7, ENTPD2, UGT1A8, GPNMB, PKHD1L1, ANXA1, RGS22, ABO, DNAH8, APOBEC3G, GLIS1, FNDC5, BEAN1, RGL4,
VSTM2B, ACP7, H4C12, ADAMTSL5, B3GNT3, ADAMTSL2, NPIPA7, NUDT17, OVCH2, LBP, ATP10B, TMEM81, PCMTD1, CELF6, TRIM15, USP26, TMPRSS11A, QRICH2, TMEM212, NOTO, EGFLAM, SRMS, TXNDC8, SLC16A11, CD5,
IL4I1, COL20A1, KLRK1, SPINK1, COLEC10, TMEM244, GABRA6, FLI1, MYOM2, MYOM3, SLC23A1, KCNRG, TRIM73, TNFAIP3, ADGB, PSTPIP1, ADH1C, LRG1, SIGLEC9, SSTR1, BMP8B, OSGIN1, RRAD, DRICH1, ZBTB42,
AADACL3, FOXR1, CSTL1, HIF1A, MS4A15, FER1L6, SLC38A12, ALPG, ODAD1, MISP3, PNMA8B, RO60, ATRN, ARX, ZNF726, C3AR1, GPX6, LTB4R2, PNLIPRP2, VN1R2, SMIM36, CALHM5, MPIG6B, SPMIP1, LOC114841035,
OR2I1, EPCIP, TEX54, ZNF593OS, H4C15, MINDY4B, IQCN, ACP4, CPHXL, NFILZ, H2BW1, TRPC7, CXCL13, ZIC4, NR1I2, FCER2, OLAH, RAB11FIP1, ERVFRD-1, PTGDR2, PTPRB, DTHD1, RAB41, FPR1, SYCP2,
NRN1, SH3TC2, APOBEC4, FAM186A, KRT86, SPRR2B, IQUB, CEACAM6, NHLH1, CLEC6A, PRDM7, C4orf50, WDR93, GDF9, SPAG4, RBM46, CLDN22, KLHL35, NUTM2B, BRDT, ADCY7, FATE1, QNG1, RTBDN, C11orf16,
KCNF1, SLC11A1, CD248, ALDH3B1, MAB21L3, IRGM, RSAD2, CCL27, PLGLB1, ABCA13, CD177, ZNF677, BOLL, ZMYND11, ZMYND12, LRRC36, NANOGNB, RPA4, NPPA, LRRC46, APBB3, EMP1, VWA3B, IP6K1, CTSS,
DAW1, LYPD5, PAH, EFCC1, NMBR, IGIP, ERVV-1, TM4SF19, LRRC24, PHOX2A, PRSS33, ODAM, BCO1, GRIN3B, SCARF1, BAP1, MLIP, IGF2, CFAP47, CALR3, LRP2, CRYBA1, ZGLP1, TPPP3, SPPL3,
SP100, PIK3C2G, FAM110D, KCNJ15, TMEM86B, NR4A2, SLC22A7, HIGD1B, SPAG8, AGBL4, TGM7, TAS2R46, SOX30, CLCF1, PODNL1, RSPH1, PGBD4, SPDYE11, IRX1, OR51I2, RNASE9, GNRHR, NCCRP1, KCNJ11, CHD5,
ANGPTL4, BIN2, MYO16, PADI1, DHX35, PDZD2, TSLIG3B, EIF3M, IL17RA, SNX15, FGD1, SV2C, TET3, LAMA5, SEC31A, SMPDL3A, AKR1C1, SMTNL1, DNAJC18, PNRC1, STX6, EEF1G, PPHLN1, ASTN2, FAAH,
ADGRG5, GPC1, HEYL, TRANK1, POLH, B3GALT2, EQTN, APC, TULP4, SELENOW, TLR3, NHERF1, NAF1, MATN3, MIPOL1, PRR11, ZFP14, GREB1L, MYO9B, CYP4Z1, CTNND1, ZNF302, ZDHHC17, EEF1E1, ANKRD33B,
RPS6KA1, IMPA1, PCBP1, GDAP2, VPS54, MYRIP, DNAL1, TRAF3, EEF1AKMT4, ZNF671, SNX12, STAG2, ZFR, FBXL3, CCM2L, HIKESHI, TRIM65, BIRC6, UBE2Q2

Decreased expression (136):
- GAL3ST4 (galactose-3-O-sulfotransferase 4)
- SLC24A4 (solute carrier family 24 member 4)
- SLC5A10 (solute carrier family 5 member 10)
- ZNF799 (zinc finger protein 799)
- TPPP (tubulin polymerization promoting protein)
- LRRC66 (leucine rich repeat containing 66)
- ARRDC2 (arrestin domain containing 2)
- BHLHE40 (basic helix-loop-helix family member e40)
- OSCAR (osteoclast associated Ig-like receptor)
- MRO (maestro)
- ADAM8 (ADAM metallopeptidase domain 8)
- LOC105378220
- RNASEL (ribonuclease L)
- PROM2 (prominin 2)
- KCNK13 (potassium two pore domain channel subfamily K member 13)
- PPP1R3E (protein phosphatase 1 regulatory subunit 3E)
- SAP25 (Sin3A associated protein 25)
- PCDHGB3 (protocadherin gamma subfamily B, 3)
- SYNPO2L (synaptopodin 2 like)
- SIAH3 (siah E3 ubiquitin protein ligase family member 3)
- DENND2D (DENN domain containing 2D)
- ATP5MGL (ATP synthase membrane subunit g like)
- IGSF22 (immunoglobulin superfamily member 22)
- ATP2B2 (ATPase plasma membrane Ca2+ transporting 2)
- LEF1 (lymphoid enhancer binding factor 1)
- GAPDHS (glyceraldehyde-3-phosphate dehydrogenase, spermatogenic)
- FAM43B (family with sequence similarity 43 member B)
- PCDHB13 (protocadherin beta 13)
- LINC02762 (long independently transcribed non-coding RNA 2762)
- OAS3 (2'-5'-oligoadenylate synthetase 3)
- TEX12 (testis expressed 12)
- MAP10 (microtubule associated protein 10)
- SRL (sarcalumenin)
- LOX (lysyl oxidase)
- NAA16 (N-alpha-acetyltransferase 16, NatA auxiliary subunit)
- RFXANK (regulatory factor X associated ankyrin containing protein)
- NDUFS7 (NADH:ubiquinone oxidoreductase core subunit S7)
- SACK1B (scaffolding CK1 anchoring protein B)
- CHRM2 (cholinergic receptor muscarinic 2)
- SLC7A7 (solute carrier family 7 member 7)
- JCAD (junctional cadherin 5 associated)
- NASP (nuclear autoantigenic sperm protein)
- RPS28 (ribosomal protein S28)
- APPL2 (adaptor protein, phosphotyrosine interacting with PH domain and leucine zipper 2)
- FAM149A (family with sequence similarity 149 member A)
- COPS7A (COP9 signalosome subunit 7A)
- HEXB (hexosaminidase subunit beta)
- RPS8 (ribosomal protein S8)
- KCNN1 (potassium calcium-activated channel subfamily N member 1)
- EPHA8 (EPH receptor A8)
- TP73 (tumor protein p73)
- CLTRN (collectrin, amino acid transport regulator)
- RP1L1 (RP1 like 1)
- GCC2 (GRIP and coiled-coil domain containing 2)
- C6orf47 (chromosome 6 open reading frame 47)
- ZNF26 (zinc finger protein 26)
- CEP112 (centrosomal protein 112)
- PSMC3IP (PSMC3 interacting protein)
- MMP21 (matrix metallopeptidase 21)
- GLP1R (glucagon like peptide 1 receptor)
- VILL (villin like)
- CALHM2 (calcium homeostasis modulator family member 2)
- SCT (secretin)
- SLC7A10 (solute carrier family 7 member 10)
- ZNF138 (zinc finger protein 138)
- RBPJL (recombination signal binding protein for immunoglobulin kappa J region like)
- KLF11 (KLF transcription factor 11)
- DPH7 (diphthamide biosynthesis 7)
- GNAL (G protein subunit alpha L)
- ZIM3 (zinc finger imprinted 3)
- RASL12 (RAS like family 12)
- DNAI4 (dynein axonemal intermediate chain 4)
- JRKL (JRK like)
- HMGCS1 (3-hydroxy-3-methylglutaryl-CoA synthase 1)
- GSN (gelsolin)
- MRPL32 (mitochondrial ribosomal protein L32)
- TAF3 (TATA-box binding protein associated factor 3)
- RPL36 (ribosomal protein L36)
- GEM (GTP binding protein overexpressed in skeletal muscle)
- RGS7BP (regulator of G protein signaling 7 binding protein)
- FLAD1 (flavin adenine dinucleotide synthetase 1)
- CANT1 (calcium activated nucleotidase 1)
- SLC12A4 (solute carrier family 12 member 4)
- PIEZO2 (piezo type mechanosensitive ion channel component 2)
- SNTG2 (syntrophin gamma 2)
- SYNJ1 (synaptojanin 1)
- ADGRL3 (adhesion G protein-coupled receptor L3)
- NMRK1 (nicotinamide riboside kinase 1)
- PIGK (phosphatidylinositol glycan anchor biosynthesis class K)
- SLC35B4 (solute carrier family 35 member B4)
- ADGRL4 (adhesion G protein-coupled receptor L4)
- BBS1 (Bardet-Biedl syndrome 1)
- PLCXD1 (phosphatidylinositol specific phospholipase C X domain containing 1)
- OBSL1 (obscurin like cytoskeletal adaptor 1)
- STAMBPL1 (STAM binding protein like 1)
- ASXL2 (ASXL transcriptional regulator 2)
- SLC25A36 (solute carrier family 25 member 36)
- PA2G4 (proliferation-associated 2G4)
- TKFC (triokinase and FMN cyclase)
- FSCN1 (fascin actin-bundling protein 1)
- FAM3C (FAM3 metabolism regulating signaling molecule C)
- SCG3 (secretogranin III)
- COL4A6 (collagen type IV alpha 6 chain)
- CDC40 (cell division cycle 40)
- FAXDC2 (fatty acid hydroxylase domain containing 2)
- HTR1D (5-hydroxytryptamine receptor 1D)
- ACP5 (acid phosphatase 5, tartrate resistant)
- SNRNP25 (small nuclear ribonucleoprotein U11/U12 subunit 25)
- S100A4 (S100 calcium binding protein A4)
- FZD6 (frizzled class receptor 6)
- NUDT12 (nudix hydrolase 12)
- PSMD10 (proteasome 26S subunit, non-ATPase 10)
- SLC25A21 (solute carrier family 25 member 21)
- AK5 (adenylate kinase 5)
- TMEM59L (transmembrane protein 59 like)
- IKZF3 (IKAROS family zinc finger 3)
- SPDYE21 (speedy/RINGO cell cycle regulator family member E21)
- CMTM1 (CKLF like MARVEL transmembrane domain containing 1)
- CCDC85A (coiled-coil domain containing 85A)
- CSF1 (colony stimulating factor 1)
- IFIT1 (interferon induced protein with tetratricopeptide repeats 1)
- CCDC92 (coiled-coil domain containing 92)
- ZNF469 (zinc finger protein 469)
- PLXDC1 (plexin domain containing 1)
- CYTIP (cytohesin 1 interacting protein)
- GPBP1L1 (GC-rich promoter binding protein 1 like 1)
- TMCO4 (transmembrane and coiled-coil domains 4)
- RPGRIP1L (RPGRIP1 like)
- GYS1 (glycogen synthase 1)
- GPC2 (glypican 2)
- ULK3 (unc-51 like kinase 3)
- TRMT44 (tRNA methyltransferase 44 homolog)
- PREB (prolactin regulatory element binding)
- MRPS10 (mitochondrial ribosomal protein S10)
- PABPC4 (poly(A) binding protein cytoplasmic 4)
- RASL10B (RAS like family 10 member B)
